Organism: Homo sapiens
Source: Harmonizome dataset CMAP Signatures of Differentially Expressed Genes for Small Molecules
Set type: small molecule perturbation
Association: gene-small molecule associations by differential expression of gene following small molecule perturbation
Measurement: gene expression by microarray

Increased expression (98):
- ARR3 (arrestin 3)
- SIX2 (SIX homeobox 2)
- CALB2 (calbindin 2)
- EVA1B (eva-1 homolog B)
- PLCH1 (phospholipase C eta 1)
- CCDC93 (CCC complex scaffolding subunit CCDC93)
- SP140L (SP140 like nuclear body protein)
- MTNAP1 (mitochondrial nucleoid associated protein 1)
- PRPF18 (pre-mRNA processing factor 18)
- TBC1D5 (TBC1 domain family member 5)
- PARD6B (par-6 family cell polarity regulator beta)
- ITPKB (inositol-trisphosphate 3-kinase B)
- TRIB2 (tribbles pseudokinase 2)
- ACAD10 (acyl-CoA dehydrogenase family member 10)
- CHST11 (carbohydrate sulfotransferase 11)
- MBD3 (methyl-CpG binding domain protein 3)
- RASSF8 (Ras association domain family member 8)
- ZCCHC14 (zinc finger CCHC-type containing 14)
- CCDC9 (coiled-coil domain containing 9)
- KSR1 (kinase suppressor of ras 1)
- ADAM17 (ADAM metallopeptidase domain 17)
- PRKAR2A (protein kinase cAMP-dependent type II regulatory subunit alpha)
- LENEP (lens epithelial protein)
- MINK1 (misshapen like kinase 1)
- OGFOD2 (2-oxoglutarate and iron dependent oxygenase domain containing 2)
- RNF122 (ring finger protein 122)
- ALDH4A1 (aldehyde dehydrogenase 4 family member A1)
- NNAT (neuronatin)
- RERE (arginine-glutamic acid dipeptide repeats)
- PGAP1 (post-GPI attachment to proteins inositol deacylase 1)
- ZNF227 (zinc finger protein 227)
- CD53 (CD53 molecule)
- TTC9 (tetratricopeptide repeat domain 9)
- RMND5A (required for meiotic nuclear division 5 homolog A)
- COBL (cordon-bleu WH2 repeat protein)
- BIN1 (bridging integrator 1)
- KATNB1 (katanin regulatory subunit B1)
- AURKA (aurora kinase A)
- KRT8 (keratin 8)
- IQCK (IQ motif containing K)
- PRKCE (protein kinase C epsilon)
- NCAPH2 (non-SMC condensin II complex subunit H2)
- GJB3 (gap junction protein beta 3)
- EVPL (envoplakin)
- TBC1D22A (TBC1 domain family member 22A)
- MED16 (mediator complex subunit 16)
- ZC3H7B (zinc finger CCCH-type containing 7B)
- CNTFR (ciliary neurotrophic factor receptor)
- SIRT3 (sirtuin 3)
- GRTP1 (growth hormone regulated TBC protein 1)
- NR4A1 (nuclear receptor subfamily 4 group A member 1)
- INPP5J (inositol polyphosphate-5-phosphatase J)
- SMC1A (structural maintenance of chromosomes 1A)
- SYNJ2 (synaptojanin 2)
- AHNAK2 (AHNAK nucleoprotein 2)
- MYL5 (myosin light chain 5)
- PSG6 (pregnancy specific beta-1-glycoprotein 6)
- INPP5B (inositol polyphosphate-5-phosphatase B)
- MORN1 (MORN repeat containing 1)
- PTPN21 (protein tyrosine phosphatase non-receptor type 21)
- RANBP3 (RAN binding protein 3)
- CC2D1A (coiled-coil and C2 domain containing 1A)
- PTGDS (prostaglandin D2 synthase)
- SEMA3F (semaphorin 3F)
- OAS3 (2'-5'-oligoadenylate synthetase 3)
- SIRPA (signal regulatory protein alpha)
- GARRE1 (granule associated Rac and RHOG effector 1)
- GPR137 (G protein-coupled receptor 137)
- GAD2 (glutamate decarboxylase 2)
- RAB30 (RAB30, member RAS oncogene family)
- DUSP4 (dual specificity phosphatase 4)
- AMN (amnion associated transmembrane protein)
- SLPI (secretory leukocyte peptidase inhibitor)
- MED14 (mediator complex subunit 14)
- SPOCK2 (SPARC (osteonectin), cwcv and kazal like domains proteoglycan 2)
- NOS1 (nitric oxide synthase 1)
- GSK3A (glycogen synthase kinase 3 alpha)
- STAT5B (signal transducer and activator of transcription 5B)
- SPTBN1 (spectrin beta, non-erythrocytic 1)
- RBCK1 (RANBP2-type and C3HC4-type zinc finger containing 1)
- ATAD2B (ATPase family AAA domain containing 2B)
- LHX2 (LIM homeobox 2)
- DOK5 (docking protein 5)
- UTRN (utrophin)
- ATP6V0A4 (ATPase H+ transporting V0 subunit a4)
- PLCG1 (phospholipase C gamma 1)
- DUSP13B (dual specificity phosphatase 13B)
- FANCE (FA complementation group E)
- UPP1 (uridine phosphorylase 1)
- CACNA1H (calcium voltage-gated channel subunit alpha1 H)
- EGFL7 (EGF like domain multiple 7)
- ASAP3 (ArfGAP with SH3 domain, ankyrin repeat and PH domain 3)
- PDK2 (pyruvate dehydrogenase kinase 2)
- DHRS12 (dehydrogenase/reductase 12)
- SPRED2 (sprouty related EVH1 domain containing 2)
- FOXN3 (forkhead box N3)
- RNFT2 (ring finger protein, transmembrane 2)
- FARP2 (FERM, ARH/RhoGEF and pleckstrin domain protein 2)

Decreased expression (99):
- ZNF184 (zinc finger protein 184)
- PLEKHB1 (pleckstrin homology domain containing B1)
- DDIT3 (DNA damage inducible transcript 3)
- NAV2 (neuron navigator 2)
- NFE2L3 (NFE2 like bZIP transcription factor 3)
- IRF6 (interferon regulatory factor 6)
- CASP3 (caspase 3)
- OR7E47P (olfactory receptor family 7 subfamily E member 47 pseudogene)
- ARHGEF26 (Rho guanine nucleotide exchange factor 26)
- VSIG10 (V-set and immunoglobulin domain containing 10)
- EHHADH (enoyl-CoA hydratase and 3-hydroxyacyl CoA dehydrogenase)
- ZNF430 (zinc finger protein 430)
- ASH1L (ASH1 like histone lysine methyltransferase)
- GDAP1 (ganglioside induced differentiation associated protein 1)
- TMPRSS4 (transmembrane serine protease 4)
- MTCL1 (microtubule crosslinking factor 1)
- H2AC13 (H2A clustered histone 13)
- SMARCAL1 (SNF2 related chromatin remodeling annealing helicase 1)
- PIGZ (phosphatidylinositol glycan anchor biosynthesis class Z (Gwada blood group))
- MBNL3 (muscleblind like splicing regulator 3)
- LRIG1 (leucine rich repeats and immunoglobulin like domains 1)
- ATF3 (activating transcription factor 3)
- AKR1C3 (aldo-keto reductase family 1 member C3)
- GCNT1 (glucosaminyl (N-acetyl) transferase 1)
- ZKSCAN4 (zinc finger with KRAB and SCAN domains 4)
- PODXL2 (podocalyxin like 2)
- CHST10 (carbohydrate sulfotransferase 10)
- GCHFR (GTP cyclohydrolase I feedback regulator)
- KDM7A (lysine demethylase 7A)
- TRAPPC14 (trafficking protein particle complex subunit 14)
- SCHIP1 (schwannomin interacting protein 1)
- PLD2 (phospholipase D2)
- PAFAH1B2 (platelet activating factor acetylhydrolase 1b catalytic subunit 2)
- DMTN (dematin actin binding protein)
- RALGPS2 (Ral GEF with PH domain and SH3 binding motif 2)
- MAP3K1 (mitogen-activated protein kinase kinase kinase 1)
- RPH3AL (rabphilin 3A like (without C2 domains))
- MITF (melanocyte inducing transcription factor)
- CEP72 (centrosomal protein 72)
- NACA2 (nascent polypeptide associated complex subunit alpha 2)
- ST3GAL5 (ST3 beta-galactoside alpha-2,3-sialyltransferase 5)
- CTC1 (CST telomere replication complex component 1)
- LMBR1L (limb development membrane protein 1 like)
- PTPN9 (protein tyrosine phosphatase non-receptor type 9)
- LTBP2 (latent transforming growth factor beta binding protein 2)
- MFSD11 (major facilitator superfamily domain containing 11)
- SASH1 (SAM and SH3 domain containing 1)
- MAMLD1 (mastermind like domain containing 1)
- ALDOC (aldolase, fructose-bisphosphate C)
- SMPDL3A (sphingomyelin phosphodiesterase acid like 3A)
- ZNF701 (zinc finger protein 701)
- H4C4 (H4 clustered histone 4)
- WDR62 (WD repeat domain 62)
- ZNF480 (zinc finger protein 480)
- RFNG (RFNG O-fucosylpeptide 3-beta-N-acetylglucosaminyltransferase)
- MVD (mevalonate diphosphate decarboxylase)
- REPS2 (RALBP1 associated Eps domain containing 2)
- FAAP24 (FA core complex associated protein 24)
- IFT81 (intraflagellar transport 81)
- EPHA2 (EPH receptor A2)
- H4C6 (H4 clustered histone 6)
- PCSK7 (proprotein convertase subtilisin/kexin type 7)
- BBS7 (Bardet-Biedl syndrome 7)
- MANBA (mannosidase beta)
- FBXL15 (F-box and leucine rich repeat protein 15)
- NLRX1 (NLR family member X1)
- IL17RA (interleukin 17 receptor A)
- DIXDC1 (DIX domain containing 1)
- PPT2 (palmitoyl-protein thioesterase 2)
- ADGRE5 (adhesion G protein-coupled receptor E5)
- GIT1 (GIT ArfGAP 1)
- BCCIP (BRCA2 and CDKN1A interacting protein)
- MAP3K14 (mitogen-activated protein kinase kinase kinase 14)
- ASB6 (ankyrin repeat and SOCS box containing 6)
- PAIP2B (poly(A) binding protein interacting protein 2B)
- FDXR (ferredoxin reductase)
- CEP85 (centrosomal protein 85)
- TAF1A (TATA-box binding protein associated factor, RNA polymerase I subunit A)
- MXD3 (MAX dimerization protein 3)
- WRN (WRN RecQ like helicase)
- DNMT3A (DNA methyltransferase 3 alpha)
- SYNJ2BP (synaptojanin 2 binding protein)
- LOC100287590
- CPSF4 (cleavage and polyadenylation specific factor 4)
- MUL1 (mitochondrial E3 ubiquitin protein ligase 1)
- RNF170 (ring finger protein 170)
- GNAZ (G protein subunit alpha z)
- LINC00339 (long independently transcribed non-coding RNA 339)
- N4BP3 (NEDD4 binding protein 3)
- CDC42EP1 (CDC42 effector protein 1)
- PRRG1 (proline rich and Gla domain 1)
- ZNHIT2 (zinc finger HIT-type containing 2)
- EHD3 (EH domain containing 3)
- ZMAT5 (zinc finger matrin-type 5)
- TAB1 (TGF-beta activated kinase 1 (MAP3K7) binding protein 1)
- LRRC61 (leucine rich repeat containing 61)
- TIMM50 (translocase of inner mitochondrial membrane 50)
- C11orf68 (chromosome 11 open reading frame 68)
- GPR27 (G protein-coupled receptor 27)

Gene list: chlorphenesin-7472
